Organism: Homo sapiens
Source: Enrichr library RNAseq Automatic GEO Signatures Human
Set type: genes differentially expressed between conditions of a GEO RNA-seq study

Up-regulated or higher (250):
HID1 S100P MAPKAPK2 GM2A ESRP1 C7orf57 DLL4 ANKRD33B IL1RAP PODXL WEE1 RELT PLEKHA8 SPINT1 PLEKHB2 DENND2A TIMP2 ATP9A TMEM164 CXADR TSPYL2 CDA VCL F2RL1 PEAR1
MFGE8 ENC1 RRAGD STAM SERINC5 CDC25A SGPP1 SAMD4A PTK7 CX3CL1 EFR3B EFHD1 PPIF FLNC DSG2 PLEKHH2 TACC1 IFIT2 CASTOR3P ERO1B CDH1 GSR DNAJB2 B4GALT1 CYTH3
PDGFC LGALS8 ZFAND2A PC MAP3K1 ZNF274 BMP1 ARID3A NEDD4L MLPH TTYH2 DUSP5 TDG PRTG TYRO3 IFRD1 CDC6 SLC9A1 PISD ST6GALNAC2 ENAH SEMA7A TP53I11 GGA2 S100A3
FZD4 ELF3 SYT12 AGR2 SMG5 AMOTL2 TCEA3 MXRA7 PRMT2IP PRSS22 DIP2B ABCG2 RECK PGPEP1 DSP DUSP16 COL1A1 PALM ABHD3 BTN2A1 CYP2S1 EMP1 CYP1B1 KLF4 CACNG6
CREB3L1 BMP5 SLC35F2 EFEMP1 SLC4A11 EPCAM TXNRD1 QPRT ATP2B1 CTSV C1orf52 ADRB1 FRMD5 LIPH GEM BMF SPTBN2 MMD SPNS2 NECTIN2 VSIR NR6A1 PLA2G15 MAPRE2 LASP1
TFAP2C MYL9 GLIPR2 COL26A1 AP1M2 MAFG SERINC2 CYB5B CLDN10 TBC1D13 MERTK PAK6 FLNB LGR4 TFPI COL5A1 DCUN1D3 RMND5A TMEM156 SCNN1A IL6R RASGRP3 ETV4 TRAPPC6B AQP3
FAM219A COL5A2 SAT1 WWC1 PINK1 TICRR IGF2 TGFBR3 CGN LIMA1 DCP2 PYGL SLC44A2 OCLN PLEK2 SUCO SYDE2 SCML1 TNFRSF21 RAP1GAP2 TSPAN13 FRMD8 IFFO2 INSR MAN1A1
TMC7 CEMIP2 AGO2 DUSP8 CA8 HTR1D ATF3 COL2A1 TNFRSF1B ADGRE5 GRHL3 PGM2L1 CP HIC2 GAB3 CHKA KRT18 CCNYL1 SCN1B EPB41L2 ITGA5 MISP SORT1 PABIR2 TACC2
RAB3B DDAH1 FURIN LAMA3 FGFR1 EIF4EBP2 NID1 TJP2 TESK2 CACHD1 RASD1 SLC22A23 NCEH1 FRK CTSH PEA15 MCAM MEST PLIN2 FZD5 MAFF KRT8 FOXA1 TGM2 PDE8A
STX3 VEGFC SCML2 EPB41L1 TSPAN3 TMEM63A CRY2 NR4A1 ANKRD1 FN3KRP PLAU RASA2 CYTH1 IL11 SLC41A3 RAB11FIP1 FAM174B ADPRHL1 OSBPL10 TUFT1 SMIM13 KRT80 FBXW7 GPRC5A RAD51

Down-regulated or lower (250):
RIOX2 MLXIP AGAP1 MAP3K12 PAF1 NFE2L3 SPOP ACSS1 SLC25A23 CD24 CRABP2 C6orf120 ANPEP CDS1 GOLGA3 SELENON FABP5 POFUT1 ELFN2 HOXB9 ODC1 RPS6KA3 SLFN11 KDM1B SLC25A43
THBS3 IDS DDIT4 POGLUT3 ABLIM3 NFYA ITGA3 LTAP1 STEAP3 MVP BMAL2 SHH PLP2 FTL MMP2 UBQLN2 TCF3 MRPL24 DGLUCY SP1 ABCA3 PLXNB3 HPRT1 CD99L2 TRIM65
MARVELD1 TSPYL5 HFE ANK1 BAG5 CDCA7L RASL11A ARNT2 IMPDH2 FBXO27 AHNAK2 RPS6KA2 RRS1 CD44 UBAP2 NIPSNAP2 NPAS2 LAMA4 DKK1 PPME1 TOMM5 ATF4 SH3BP2 TUBA1A PREX1
SHC1 SMS GSTM3 MLLT6 HMOX1 SEC23B GJB2 POGK ZFP91 TPP1 TMEM231 ALDOC HERPUD2 UBP1 RAB5B CDK2AP1 PRSS23 ALDH18A1 CCDC92 TUBE1 KCNQ5 THBS1 ERAP2 AGPAT3 MYO10
ARRB1 SQOR PNMA2 SH2B3 MBD2 FADS1 WARS1 ELAC2 MTMR11 EPDR1 SPECC1 DHX40 RTL10 MRPS35 CFL2 BHLHE41 WNT9A CHRAC1 ARHGAP21 SMAD2 PPP1R11 UHMK1 SRI PLCH2 SLC12A7
LAMB2 ITPR1 GPSM2 ARPIN KCNK3 RBFOX2 AP1B1 GCLC ANAPC7 ITGBL1 TSPAN18 FUS RBM3 SMG7 KCNMA1 NETO2 GLTP CCNB1 TRAF7 HEXIM1 TAP2 TSEN15 MXRA5 FYCO1 FBXL17
TRIM69 POLR3G TMEM9B FAM216A ACOT13 HMGB3 ABHD14B PATL1 UBE3B ENPP1 PRKRA SCD SUSD5 HTRA1 HMGN4 CENPBD1P SMARCC1 CEBPG TRIM14 BRD3OS SERPINB6 TRUB1 USP13 PSME1 ENDOD1
UBAP2L LEPROT ATP10D OPN3 JRK ZFAND6 PHLDA1 SP140L SEMA3E LPIN1 ARL4C DEPP1 MBTPS2 CSTF2T MTHFD2 CCDC9B CNOT9 PM20D2 WWTR1 CACNG4 ETS2 TGFBR2 ASB13 ACP7 GAPDH
TMEM203 SLC45A1 TXNIP EIF4G3 KCTD1 SIPA1L3 DAZAP2 SYNM SLC30A1 NME2 DGAT2 CABLES1 GABBR2 MST1R PADI2 UBE2L6 ADAM9 RASA3 TBC1D8 CCDC74A CEND1 PON2 PGAP4 GRIN2A EDN1
AFF4 FANCF ASAP2 RP11-295K3.1 TXNDC5 SLC4A8 INTS14 USP46 NT5E BTG1 SEPTIN6 AKTIP AREL1 KHSRPP1 EID1 CMBL RASGEF1A EID3 FADS2 LTBP2 TMEM64 VEGFA PAGR1 DHCR7 AFAP1L2

Set: Suv420H2 Knockdown Panc-1 GSE104542 1
Study: GSE104542
